# CPC003 VCAP 24H-ethisterone-10.0

Organism: Homo sapiens
Source: Enrichr library LINCS L1000 Chem Pert
Set type: genes differentially expressed after treatment with a drug or compound
Resource: https://clue.io/

Up-regulated or higher (77):
C1orf54, WSB1, ATRX, ESS2, BCL7B, DUT, CD84, AKAP13, CDK8, DCTD, DOCK6, DICER1, ZNF329, CCDC144A, AAGAB, AIRIM, ATF7IP, CD3G, CYP3A43, CD4, CAPN10, ME2, TOR1AIP1, PTGES, ITIH4,
NOL3, CYP2C9, FUT9, GRIK2, NPRL3, ACTL8, TRAPPC6A, OAT, PPP1R14B, PKIG, ERG, BAZ2A, HSD17B6, LSM14A, GJB3, FAM184A, MARS1, PRSS23, CENPN, FBXO9, ZNF589, MNAT1, ACAA2, PLS1, DYNLL1,
ECD, VIPAS39, MOG, DLG1, WWC2, BCL2, REX1BD, EPB41L2, ATF4, FBXO11, ADAM28, CST8, KCNK5, CHRM5, ATN1, TPI1, C5, P2RY13, ANP32A, GCAT, NFIL3, SHTN1, ASMT, SOS2, ATOSB,
CD8B, ACTL7B

Down-regulated or lower (132):
HGF, CDKN2D, LAGE3, GABRR2, FERMT2, COASY, FAXDC2, REEP5, HLA-DRA, IL1R1, GUCY1A2, DEGS1, BCL6, PTMA, SYPL1, RRP12, ARPC5, GOLGB1, ADRB2, CNTLN, GMIP, ASS1, MYL9, ARL1, ADSS2,
ADGRE3, DOCK5, ARF1, EAF2, GPATCH3, GTPBP4, PLEKHH3, TPD52L2, ATP6V1D, GRK3, CHD9, CHRNA4, ATP5MJ, HROB, COMMD4, COL2A1, CDKL5, KIF14, IKBKE, ADGRE5, ASAP3, BTF3P11, CD6, WASF3, GK,
RBM15B, ZC2HC1C, HNRNPM, HSPG2, IFI44L, DAXX, HCG4B, OXCT1, GAPVD1, PSME2, UBE3B, JMJD6, ABHD2, ASRGL1, ESRRA, SMNDC1, IL27RA, IGF2R, GM2A, CGREF1, IL1B, PTPRC, SPTAN1, PRKACA, UBE2A,
PIP4K2B, ATG2B, ABCD1, LSR, CHMP6, CCP110, CYLC1, NPHP4, CES3, EED, TGFBR2, CD86, DENR, NRG1, KHDC4, AKT1, DSN1, ACO2, NALF2, STAT5B, CNOT6, BTN3A1, ACRV1, CRIPT, ARF5,
SHB, IARS2, GABRG2, COA1, PHC1, AMBRA1, GALR3, NTRK2, DUSP3, EGFR, DDX27, NR4A2, ASPH, FOLH1, CACNB1, ERLIN1, FXYD3, AMH, PPP2R2D, ILK, DCAKD, ATP8B2, APBB2, GPSM3, HAUS6,
EID1, NPM1, APPBP2, AKR1C1, ANGPTL4, SNX11, PSMG1
